# AA-56-AB37_0.1uM

Organism: Homo sapiens
Source: Harmonizome dataset NIBR DRUG-seq U2OS MoA Box Gene Expression Profiles
Set type: drug perturbation
Association: gene-drug perturbation associations by differential expression of gene following drug perturbation
Measurement: gene expression by RNA-seq

Dose=0.1uM, Pfi-3, SMARCA2 gene inhibitor; hPB1;Protein Polybromo-1 (PBRM1;SMARCA2/4; BAF180) Inhibitors targeting SMARCA2, SMARCA4, PBRM1 (Novartis, 78243717)

Increased expression (13):
PPDPF, RHOG, RPL31, GAPDH, LGALS3BP, SPCS1, SDC4, PEF1, PGP, GRINA, FAM193B, GHITM, UCK2

Decreased expression (10):
- RPS12 (ribosomal protein S12)
- ATP6AP1 (ATPase H+ transporting accessory protein 1)
- LRRC37B (leucine rich repeat containing 37B)
- E2F6 (E2F transcription factor 6)
- RPL32 (ribosomal protein L32)
- RBPJ (recombination signal binding protein for immunoglobulin kappa J region)
- MCCC2 (methylcrotonyl-CoA carboxylase subunit 2)
- C1QBP (complement C1q binding protein)
- RPL11 (ribosomal protein L11)
- CISD1 (CDGSH iron sulfur domain 1)

Link: https://pubchem.ncbi.nlm.nih.gov/compound/78243717
